CPC004 MCF7 6H-prochlorperazine edisylate-10.0
Homo sapiens, Enrichr library LINCS L1000 Chem Pert

Set type: genes differentially expressed after treatment with a drug or compound
Resource: https://clue.io/

Up-regulated or higher (46):
NPEPL1, CLCNKB, ADRB1, KDM5B, NCR3, ADCY2, DECR2, SLC30A10, H2AX, RIMS2, PODXL, PLP1, ANGPT2, CARHSP1, PLXNA1, IL6ST, RFX1, PLSCR2, ETF1, SEC23A, IREB2, TACR1, RIPOR1, KRIT1, MAP2K2,
ZNF646, GH1, MTMR7, HTR3A, NOTCH1, CBLB, SLC29A1, SRGN, C5, NBR1, SLC22A1, ASAH1, THAP9, CASKIN2, CTBP2, HSPG2, ATXN10, MEIS3P1, ECD, ZC3H7B, CCDC85C

Down-regulated or lower (23):
ALDH3A1 ARHGAP25 ARID3B BCAT2 BGN CACNA1I CCDC33 CCDC40 CCL19 CD53 CYLC1 DYRK1B GM2A GOLGB1 IPO7 KIF3B NALF2 NOX1 OPLAH PHC1 PLEKHH3 ST3GAL5 ZSCAN2
